Silenced gene: LRCH3
Species: Homo sapiens
Database: CM4AI KOLF21J CRISPRi Gene Perturbation Atlas, Harmonizome

Up-regulated genes (214):
SH3BGRL, PAGE4, KCNE1, LVRN, MROH5, IGFL2, GOLGA6C, CHRNG, ATP1A4, ARRDC2, PSCA, ASTL, CAMK2N1, DIO3, ZNF774, ALLC, ZNF132, ZNF492, CDH22, LIME1, H2BW1, POTEM, TMEM31, FRMPD3, P2RY2,
H2BC3, TFEC, PPIB, LOC124903233, LEP, SGO2, MYDGF, GJA5, LSS, COPZ1, FGF7, DDX4, SLC22A7, SLC22A8, NPIPB8, RAB41, ZNF646, PAIP1, CCR4, PRSS51, ZNF675, SNX31, THSD8, KRTAP13-4, AMN,
PLCH2, RGCC, TOPAZ1, DMRTC1B, CPHXL2, RFX6, UCP3, CELF3, ORM2, SLC22A13, CIBAR2, PRRT4, KCNH3, GNA15, BCL2, NPIPA8, PER2, LTB4R2, MUC16, S100A14, SMYD1, MMP20, GBP6, WNT10B, KCNA6,
SNPH, TGM3, AMHR2, ZNF365, FAM177B, ENPP6, RSPH10B, PTGDS, SDR9C7, TMEM179, TNNI3K, PRH2, CTXN2, TUBA1B, ADRB1, ATOH1, CCR9, CLXN, GGTLC2, PWP1, TCIM, PSMA8, RAET1G, FAM32A, ADNP2,
LRRD1, CHRND, WBP2NL, ROPN1L, TEX101, PLEKHG7, APLNR, LANCL3, POF1B, DYTN, HSPB9, ISLR2, WNT16, OR8D4, MAGEB3, ACTL10, SLC10A6, GATA2, UBN2, TMPRSS3, LBP, UGT1A8, ECE1, XCR1, GSTT2B,
CEACAM20, CDHR4, GMNC, RASD2, IFNL4, HNF4A, C1QTNF7, DEPP1, MEP1A, C14orf180, FAM151A, ZNF69, NGB, CCL27, TLR2, MYEOV, TSKS, CBX8, CSAG3, SLC38A3, TCEA3, IL2RG, IREB2, SIM2, ZNF571,
ITGBL1, SMTNL1, HLA-DQA1, PROP1, ZC3H11B, ZNF300, GGTA1, TGM1, TRIM60, DHRS3, LMOD3, S100A1, NPIPB9, XPNPEP2, TAL1, CYP27A1, LTBP2, NR1D1, FNDC9, SPATA4, CFAP47, RNF113B, SLC35G3, TNFRSF10B, TTLL8,
FAM187B, USP6NL, PTPRA, GP1BB, HIGD2B, NYAP1, ANGPTL6, GNAT3, SIX1, LDHAL6B, PCDHGA9, HS3ST3A1, VWA3A, MTMR3, MS4A14, MPP4, TEX46, DIPK2B, ZNF106, GPR61, PAX7, SCNN1D, CARNS1, OR52A5, DNAH10,
CBY2, NOTCH2NLR, CEP295NL, APOL1, P2RX2, TMEM184A, TMPRSS12, FCER1G, CD248, NPB, DLX2, SLC6A1, ST18, LRIT2
